Gene set: NFRKB
Species: Homo sapiens
Database: Harmonizome dataset CM4AI KOLF21J CRISPRi Gene Perturbation Atlas
Description: nuclear factor related to kappaB binding protein.  (NCBI Entrez Gene Database, 4798)
Set type: gene perturbation
Association: gene-gene perturbation associations by differential expression of gene A following perturbation of gene B
Measurement: gene expression by RNA-seq

Increased expression (301):
TIRAP CERCAM CBLN1 MEX3B SEC31B CHRNA3 AVIL SYTL3 F3 OMG NOL3 PGAM2 RND1 APOM ZP3 GRHL3 CORT PICK1 PLEKHG4 FSTL5 AOC2 ITGA4 H2BC26 CCDC172 VWA5B1
CFAP100 DSCAM DCST2 MSS51 CHRNB3 NPSR1 RSPO2 PHKG1 GYPE TMC3 ITIH6 OR2AG2 UNC13C TP53INP2 STEAP4 HYAL3 PKD1L1 UPB1 HCST SLC22A9 SPPL2A CCDC62 ARF3 FCGBP WLS
CPLX1 FSD2 ABCG5 MMP28 GSG1 TNFRSF9 MFSD6 RGPD1 SERPINF2 MX1 ATP8B4 PDZK1 KYNU GADL1 CYP1B1 LGALS4 CACNB3 FAM228A SIRT4 ADAD2 FBLN7 H2BC10 SLC37A2 SUSD2 CDK13
ROBO2 HEPHL1 KRABD5 ELFN1 ZNF527 ALX4 PNLIPRP1 DUSP6 FMO3 APOBEC3F COMMD6 PAPOLB PROC CSAG1 CFAP52 ZAR1L RIPOR1 GOLGA6L7 MEAK7 SPMIP7 CFAP144 SAXO4 H4C8 TERB1 ERFE
H4C2 TEKTIP1 KASH5 SMIM36 GRAMD2A PWWP3B VSIR LRRC72 EXOC3L1 ZNF285 ZNF10 NAPSA EQTN CARD14 UCN GPR162 NIPSNAP3B BSND PTX3 CD19 TRIM33 ADAMTS15 PLEKHG7 WEE1 AKAP5
SPDYE17 SCN7A SH3TC2 MIA TFE3 SETDB1 LDHAL6A ARHGAP9 ACTA1 CD48 SPDYE18 ELAVL3 ZNF597 EPPIN CLCF1 NPIPB15 PABPC4L OLFML1 CALHM2 HAVCR1 NPFFR1 SLC11A1 CBX8 PCDHGA1 OSCAR
LRRN3 CCDC73 SLC22A23 NUTM1 KCNS1 KLHL6 PCDHGB4 SLA2 ANKLE1 DNAJB13 TXNIP TCEANC GRB10 HCRT TNN UBQLNL DQX1 C6orf163 ALS2CL RNF128 PCDHA13 CITED1 C11orf42 CASQ2 ACSS1
CEND1 ADRA2A GOLGA8R CCDC177 HLA-DQB2 B3GAT1 PTCH2 SEZ6L ADAP1 GFY KCTD19 PDHX CALR3 CRYBA4 EPHA5 AGER AGAP1 KLC3 IP6K3 ZIM2 IDI2 PFN4 ORM2 UPK2 APOF
PADI1 PLA2G15 XPO5 SLITRK3 CLPSL2 VPREB3 ZNF619 ASAH2 PIK3R6 SPTLC3 MROH2A GGN SLC34A2 KCNH4 THEM5 TMEM215 CLEC14A JPH2 CD36 WAS NRSN1 TBPL2 NTSR1 RHOU FGF9
BTBD19 GRM2 LIMS1 NUTM2G WFDC13 F13A1 PSD4 KIAA1958 CHCHD3 SDHD SLC4A7 CCDC97 CAMK1 KLK10 SLITRK4 MPHOSPH8 CAPN15 SERPINE2 ABHD13 SART1 HECW2 ANKZF1 HSPE1 GTPBP3 IGSF9B
DDX11 NETO2 PSMB4 NDUFAF2 DGKH P4HA1 MGMT AGBL2 SKIC3 NR6A1 AKT2 YAE1 RAPGEFL1 TAFAZZIN COL6A2 HDLBP DGKA PARP6 CBX5 RERE CLIC1 SACK1F BAZ2A ANKRD6 NFIA
TUBD1 HOOK2 CDC25A XPO1 AUP1 UIMC1 TENM2 ISYNA1 USP1 SIRAL2 STX6 CHUK ATCAY QRICH2 IGFL4 CGREF1 PRSS50 PEX11B NPR2 LYG2 PHACTR4 SLC16A3 CRLF2 MTNR1A RAB3A
LAT

Decreased expression (189):
SLC22A3, SLC16A7, PTRH1, USF1, EPOR, USP51, PRKCB, SERPINF1, RPL7A, ISG20, ZNF580, PKMYT1, RRBP1, UNC79, NEK8, PDGFA, CCDC24, ZMYM4, RYR3, PIGB, FAM50B, PDCL3, B4GALT4, ZNF823, PMEPA1,
CALCRL, BTF3, SYT17, BRAP, KIF13A, RRS1, SLC35B4, RIN3, HLA-B, BCHE, SCAND3, SRP68, FKBP2, TRIM32, GARIN1B, OPRD1, MYB, ARMC6, PLEKHF1, UCHL1, PPIP5K1, TNFAIP1, DTWD2, RPS3, RIMS2,
GAL, PDCD6, EID1, MYO1C, WFIKKN1, RPL7L1, TOM1, LIN7B, HACD4, TRIM8, LRPPRC, JAM2, TOR1AIP1, NKX1-2, FABP5, ERVK3-1, USP47, MRPS26, EIF4A1, CHMP2B, TSPAN7, MMP15, NACA, KCNK12, SANBR,
ZNF713, ADD3, PAIP2, ABCE1, EHD3, COL10A1, ZNF836, ZNF432, CRYBG1, FTCD, TADA2B, SEMA3C, RP1L1, PWWP2B, HHIP, PANX2, MAPT, ANKUB1, UBA52, SNX2, SAMHD1, EIF4E, PAPOLA, TPGS2, SSRP1,
CHID1, CCDC150, ZBTB14, PCGF5, SUDS3, FMN1, PPP2R2B, RPS10, CRABP2, HMGN4, GPC4, ZC2HC1A, INTS11, HEBP2, CEP72, ACTL6B, TMEM190, ZCCHC18, TMED6, DSC3, TYSND1, PLAAT5, GDF3, GPR139, MYOCD,
PPM1M, SHROOM1, RDH5, C1orf202, NPM2, TBKBP1, CAVIN1, MYG1, H1-1, OTOG, C3orf62, C16orf46, ADPRHL1, PLEKHA3, NID2, SLC2A8, APOBEC3B, SAE1, PLAC1, GDPD5, B4GAT1-DT, TIGD6, NECAB3, WDR77, ADAM32,
DHDH, TRPV4, FAM47E, TULP1, NGDN, VEGFC, ADAM28, PRX, CDC14A, EFEMP1, HRC, CIAO1, ZNF19, SNCB, PRSS3, ZNF772, PARS2, ECM2, PEX12, NAGS, SKAP1, RFX8, JOSD2, PNRC1, GABARAP,
NPEPPS, MTCH2, SLC35G1, IGSF9, LAMTOR4, CRYGD, ALPK3, H2AZ1, MIMS1, CLN6, RBMXL1, ASCC1, TXNL1, ACADVL
